Gene list: BRD-K52468146
Species: Homo sapiens
Database: Harmonizome dataset LINCS L1000 CMAP Chemical Perturbation Consensus Signatures
Set type: small molecule perturbation
Association: gene-small molecule associations by differential expression of gene following small molecule perturbation
Measurement: gene expression by L1000 assay

Increased expression (8):
- KLHL9 (kelch like family member 9)
- CXCL11 (C-X-C motif chemokine ligand 11)
- QDPR (quinoid dihydropteridine reductase)
- HLA-A (major histocompatibility complex, class I, A)
- CD38 (CD38 molecule)
- SLAMF1 (signaling lymphocytic activation molecule family member 1)
- MYO6 (myosin VI)
- SLC1A4 (solute carrier family 1 member 4)

Decreased expression (20):
NGRN CDC42 MYOZ3 DNMT3A TCTN2 DSE HNRNPA0 ARF6 ZNF835 APOL5 EPS8L1 SCAND1 RNF185 RGS4 MRPL52 SLC45A2 KLK12 SERPINB3 RPS6KA6 SPRR1B
